Organism: Homo sapiens
Source: Harmonizome dataset LINCS L1000 CMAP Signatures of Differentially Expressed Genes for Small Molecules
Set type: small molecule perturbation
Association: gene-small molecule associations by differential expression of gene following small molecule perturbation
Measurement: gene expression by L1000 assay

Increased expression (64):
1060P11.3, ACAT2, ALDOC, ANXA4, ASNS, ASS1, CD24, CHAC1, CLIC4, CSRP1, CYP51A1, DDIT4, DENND1B, DHCR24, DHRS2, DUSP4, ENO2, EPHX1, F13A1, FADS1, FADS2, FBLN1, FDFT1, FDPS, FN1,
FOXO3, GRN, H2BC8, HMGCR, HMGCS1, HMOX1, IDI1, IFITM1, IGFBP4, INAVA, INHBA, INSIG1, KLF6, KRT19, LDLR, LPIN1, LSS, MAPT, MGLL, MSMO1, MX1, MXI1, NEU1, NFATC3, NUPR1,
PHGDH, PNMA2, RAP1GAP, SCD, SLC1A4, SLC2A6, SLC7A11, SQLE, ST6GALNAC2, STC2, TSC22D3, TUBB2B, TXNIP, VAT1

Decreased expression (19):
- GRWD1 (glutamate rich WD repeat containing 1)
- EIF5A (eukaryotic translation initiation factor 5A)
- CDK1 (cyclin dependent kinase 1)
- TACC3 (transforming acidic coiled-coil containing protein 3)
- CLU (clusterin)
- BDH1 (3-hydroxybutyrate dehydrogenase 1)
- UBE2S (ubiquitin conjugating enzyme E2 S)
- MT1E (metallothionein 1E)
- ISOC1 (isochorismatase domain containing 1)
- CA2 (carbonic anhydrase 2)
- OXCT1 (3-oxoacid CoA-transferase 1)
- RETREG1 (reticulophagy regulator 1)
- AURKA (aurora kinase A)
- BTG3 (BTG anti-proliferation factor 3)
- PPIF (peptidylprolyl isomerase F)
- ZWINT (ZW10 interacting kinetochore protein)
- PCK1 (phosphoenolpyruvate carboxykinase 1)
- H2AX (H2A.X variant histone)
- TSPAN13 (tetraspanin 13)

Gene list: BRD-A06276885_N-Benzylnaltrindole hydrochloride_MCF7_24.0_h_10.0_um
